Organism: Mus musculus
Source: Enrichr library TF-LOF Expression from GEO
Set type: genes differentially expressed after knockdown, knockout, mutation or overexpression of the named gene
Resource: http://www.ncbi.nlm.nih.gov/geo/

Up-regulated or higher (412):
1700123O20Rik, 2810025M15Rik, 2810408M09RIK, 5830417I10Rik, Abcc9, Abhd6, Abt1, Acad10, Acat1, Acer1, Acsf3, Adgre5, Agrn, Ahdc1, AI452150, AI462493, AI837181, Aif1l, Ak1, Akr1b1, Akr1e1, Akt2, Aldh1l1, Anapc1, Anapc13,
Ankrd40, Apoe, Arhgef40, Arl4a, Arpp19, Dok1, Atg101, Atg5, Atl3, Atp5f1d, Atp6v0a2, Atpaf2, Atxn10, Atxn2, AV090440, AW209491, Banf1, Bet1l, Bfar, Bgn, Bhlhe40, Blvra, Boc, Bola2, Brd3,
Bysl, C1qtnf6, Cacfd1, Cadm1, Calml4, Cand1, Card19, Cavin2, Ccdc12, Ccnd1, Cd163, Cd38, Cdh17, Cdr2l, Cebpzos, Cela1, Cenpe, Cfap157, Chchd7, Chid1, Chst12, Cklf, Cldn34c1, Clec4d, Clnk,
Clpb, Clu, Cma1, Cnnm1, Cnr2, Cotl1, Cpeb4, Cpsf2, Crat, Creb3l1, Ctnnbip1, Ctse, Cttn, Cuedc1, Cyb5rl, Cyp2c39, D030029J20Rik, Dach1, Dcxr, Ddx46, Dedd2, Dhrs7b, Dhx32, Dusp3, Dync1h1,
Dyrk3, E230006M18Rik, Ece2, Eftud2, Ehd1, Ehd2, Ehd4, Eif2b2, Eif3a, Eif4ebp1, Elac2, Emilin1, Enah, Eny2, Eqtn, Ercc6l, Etnk1, Etv4, Exd2, F11r, Fah, Fam110c, Fam174b, Fam222b, Fbxw11,
Fermt3, Fgf3, Fosl2, Foxf1, Foxj2, Foxk1, Fut8, Fzd3, Galc, Gatad1, Gem, Gemin7, Gfer, Gins4, Git1, Gjd2os, GM2717, Gm5617, Gna12, Gnb1l, Gne, Golga5, Golm1, Gon4l, Gp1bb,
Gp5, Gp9, Gpatch4, Gpsm3, Grcc10, Grhpr, Hdhd2, Herpud1, Hexim1, Hmga2, Hmox2, Hoxb4, Hoxc4, Hoxc6, Hs6st1, Hscb, Hsf4, Hspb8, Igk-V21, Igkv1-135, Il11ra3, Il27ra, Impa2, Ina, Ints6,
Ipo9, Isca1, Itk, Itprid2, Jmjd6, Josd2, Kank3, Kif13a, Kif1b, Knop1, Krt6b, Leprotl1, Limd1, Lipg, Lman1, LOC100503055, Lrig1, Lsm10, Luzp1, Lyn, Lyrm2, Mad2l1bp, Map2k3os, Map3k11, Map3k4,
Mapk7, Mapk9, Marcksl1, Mark1, Marveld1, Mea1, Med11, Mepce, Mettl9, Mkks, Mmp10, Mrpl15, Mrpl16, Mrpl43, Mrps12, Mrps15, Mrps24, Mrps33, Mrps5, Mrps6, Mtmr10, Mybl1, Mycn, Naglu, Nck1,
Nedd4, Neo1, Ninj1, Nomo1, Noxo1, Nr0b2, Nr2f2, Nr2f6, Nrarp, Nsmf, Ntrk2, Nudt1, Nudt14, Nudt16l1, Nudt19, Nudt7, Nup42, Nup50, Onecut3, Opn4, Or5p57, Osbpl5, Otud5, Oxld1, P2rx1,
Pals2, Pard6b, Pbx1, Pcbd1, Pcsk5, Pdcd6ip, Pde6g, Pdf, Pdha2, Pdlim4, Pdlim7, Pdzk1ip1, Pemt, Per3, Pgp, Pgpep1, Phf20, Phf23, Pigm, Pim2, Pin1, Pkn1, Plod1, Pop7, Ppbp, Ppp1r7,
Ppp2r2d, Prcp, Prepl, Prickle1, Prl8a8, Prmt2ip, Prmt6, Prpf40b, Prps1l3, Prr12, Psmb8, Psmd8, Ptgs1, Ptpn12, Ptprf, Ptrh2, Pycard, Qpctl, Rab27b, Rab5if, Rapsn, Rasgrp1, Rbm38, Rbp1, Rbpms2,
Rcan1, Rcan3, Rhoc, Rhoj, Ripk1, Rit2, Rnf41, Rpf1, Rpl31, Rpl37a, S100a1, Saal1, Sacs, Sardh, Sco2, Sdc2, Selenon, Selenow, Selp, Wbp4, Sgms1, Sla2, Slc19a1, Slc25a11, Slc25a20,
Slc25a29, Slc25a51, Slc35a5, Nat2, Slc39a14, Slc52a2, Slc61a1, Snrpd3, Sox13, Spats2, Spen, Spice1, Srgap3, Srxn1, Ssbp4, Ssna1, St13, St3gal1, St3gal2, Stap2, Stard10, Steap3, Sts, Suv39h2, Sypl2,
Syt3, Tacr2, Taf7, Tarbp2, Tas2r105, Tbpl1, Tbxas1, Tek, Tfap2b, Tfip11, Thnsl1, Tie1, Timp2, Tjap1, Tk1, Tmem203, Tmem40, Tmub1, Tnk2, Tpbg, Tpp1, Tpst2, Trappc2l, Trappc3, Trim8,
Trip12, Trmt5, Trpc6, Tspan12, Tspan14, Tspan4, Tssc4, Tstd1, Ube2f, Ubtd1, Uevld, Unc119, Usp42, Vcan, Vkorc1, Vmn1r9, Xylb, Yeats4, Ythdf1, Zbtb21, Zc3h18, Zcchc14, Zfp105, Zfp14, Zfp213,
Zfp292, Zfp296, Zfp354c, Zfp524, Zfp62, Zfp623, Zfp644, Zfp746, Zfp771, Zfp787, Zfpm1

Down-regulated or lower (237):
1110059G10Rik, 1425113_X_AT, 1425469_A_AT, 1700097N02Rik, 2700099C18Rik, 5730408K05Rik, Abcb1b, Abi1, Acot9, Adcy3, Agfg1, Ahcyl2, AI597042, Als2, Ang, Ankrd44, Anp32a, Anxa1, Ap4b1, Aqp9, Arap2, Arln, Asph, Atp10a, Atp1b1,
AV372861, B4galt3, BB203348, BB794742, BC004065, BC005685, Bdkrb2, BG065705, BG862223, Bok, Btg1, C1ra, C1rb, Cabyr, Cacul1, Camkk2, Capza1, Ccdc91, Ccr7, Cd53, Cd74, Cdc37l1, Cdc7, Cdcp1, Celf2,
Chmp1b2, Clcf1, Clec7a, Cmah, Cmtm7, Cnn3, Cnot2, Cnot7, Cntd1, Cpsf3, Cryl1, Cstdc1, Ctr9, Cxcr3, D16Ertd472e, Dcx, Defa31, Defa4, Dnajc2, Dph5, Drd2, Egln3, Eif3m, F630007L15Rik, Fancf,
Far1, Fbp1, Fbp2, Fgf13, Fgf5, Fkbp1b, Fubp1, Gabbr1, Gas5, Gbp3, Ggps1, Gimap7, Glrp1, Gm14434, Gm16409, Gm2a, Gm3173, Gm4076, Gpn1, Gpr65, Gpr88, H2-Aa, H2-Eb1, Hdgfl3, Hexb,
Hmgcs1, Hnf4a, Hnrnpa2b1, Hnrnpdl, Hpgds, Icosl, Ide, Idi1, Ifi204, Ifi27l2a, Ifi27l2b, Ifi44, Igf2r, Igkv6-23, Il10ra, Ints6l, Ip6k1, Iqschfp, Irf2, Irf4, Irf6, Islr, Ivd, Ivns1abp, Jrk,
Kansl1l, Klra17, Lactb2, Lamc2, Lck, Limd2, Lipf, Lmo2, LOC640746, Lpp, Lrrc23, Lta4h, Luc7l2, Ly9, Map3k1, Mark2, Mef2d, Mesp1, Hgf, Mfsd6, Mia2, Mitf, Mpeg1, Mrc2, Ms4a6b,
Mxi1, Nabp1, Nat8f2, Nedd9, Nlgn1, Pa2g4, Pacc1, Parp1, Pcdhb22, Pdik1l, Phb1, Pkib, Plekha7, Pon2, Prr15, Psma1, Psmd11, Pstk, Pstpip2, Ptgds, Rabgap1l, Rbbp7, Rbm15, Rbm39, Rbmx,
Rftn2, Rgs8, Ripply3, Rnase4, Rpl22l1, Rps18, Runx2, Scd2, Scpep1, Serpinb1a, Sh3bp5, Slc25a53, Slc27a2, Slc31a2, Slc44a2, Slc4a7, Slc9a7, Slx1b, Smarca4, Sms, Spata13, Spib, Sprr2k, Sptssa, Sqle,
Srsf7, Ssbp1, St8sia4, Steep1, Syncrip, Synj2, Tardbp, Tfcp2l1, Tm6sf1, Tmem109, Tmem192, Tmem50b, Tmem63a, Tmt1a2, Tnrc6c, Trim54, Trp63, Tsc22d1, Tspyl4, Ttr, Tug1, Twf2, Uchl1, Ulk2, Usp48,
Vav3, Vim, Wdr13, Wdr20, Xpo1, Ylpm1, Zcchc18, Zfp143, Zfp638, Zfp709, Zfp91, Zwint

Gene set: rbm15 22490678 hematopoietic stem cell lof mouse gpl8321 gds4315
Study: GDS4315
